Organism: Homo sapiens
Source: Harmonizome dataset NIBR DRUG-seq U2OS MoA Box Gene Expression Profiles
Set type: drug perturbation
Association: gene-drug perturbation associations by differential expression of gene following drug perturbation
Measurement: gene expression by RNA-seq

Increased expression (5):
- UBC (ubiquitin C)
- LGALS1 (galectin 1)
- NNMT (nicotinamide N-methyltransferase)
- PSMA7 (proteasome 20S subunit alpha 7)
- RPS5 (ribosomal protein S5)

Set: AB-08-HT45_0.01uM
Dose=0.01uM, Fenoldopam, Dopamine D1 Agonists targeting DRD1 (Novartis, 3341)
Link: https://pubchem.ncbi.nlm.nih.gov/compound/3341
